Gene set: AD-65-WK61_10uM
Species: Homo sapiens
Database: Harmonizome dataset NIBR DRUG-seq U2OS MoA Box Gene Expression Profiles
Description: Dose=10uM, 3-{2-Cyano-2-[2-(2,4-difluoro-benzoylamino)-3-m-tolyl-propionylamino]-ethoxymethyl}-benzoic acid, Cathepsin B Inhibitors targeting CTSV, CTSL3P (Novartis, 10436731)
Link: https://pubchem.ncbi.nlm.nih.gov/compound/10436731
Set type: drug perturbation
Association: gene-drug perturbation associations by differential expression of gene following drug perturbation
Measurement: gene expression by RNA-seq

Increased expression (12):
- MTHFD1 (methylenetetrahydrofolate dehydrogenase, cyclohydrolase and formyltetrahydrofolate synthetase 1)
- GLS2 (glutaminase 2)
- SYTL1 (synaptotagmin like 1)
- MYL2 (myosin light chain 2)
- VAPA (VAMP associated protein A)
- PGP (phosphoglycolate phosphatase)
- DDX5 (DEAD-box helicase 5)
- CCNI (cyclin I)
- DAD1 (defender against cell death 1)
- KRT18 (keratin 18)
- PPP4R2 (protein phosphatase 4 regulatory subunit 2)
- PSMC3 (proteasome 26S subunit, ATPase 3)

Decreased expression (28):
- APEX1 (apurinic/apyrimidinic endodeoxyribonuclease 1)
- RNF10 (ring finger protein 10)
- TBC1D2 (TBC1 domain family member 2)
- CDK1 (cyclin dependent kinase 1)
- ZNF251 (zinc finger protein 251)
- CLPTM1L (CLPTM1 like)
- MAGED4 (MAGE family member D4)
- FTH1 (ferritin heavy chain 1)
- RPL3 (ribosomal protein L3)
- CALM2 (calmodulin 2)
- RAB24 (RAB24, member RAS oncogene family)
- RPS6 (ribosomal protein S6)
- TOPBP1 (DNA topoisomerase II binding protein 1)
- EEF1D (eukaryotic translation elongation factor 1 delta)
- MESD (mesoderm development LRP chaperone)
- RAB29 (RAB29, member RAS oncogene family)
- C2orf42 (chromosome 2 open reading frame 42)
- USP47 (ubiquitin specific peptidase 47)
- CUL7 (cullin 7)
- KIAA0930 (KIAA0930)
- TMED3 (transmembrane p24 trafficking protein 3)
- RGS9BP (regulator of G protein signaling 9 binding protein)
- HERPUD2 (HERPUD family member 2)
- CDC42BPB (CDC42 binding protein kinase beta)
- KBTBD2 (kelch repeat and BTB domain containing 2)
- ACOT13 (acyl-CoA thioesterase 13)
- IL11 (interleukin 11)
- ANAPC11 (anaphase promoting complex subunit 11)
